Gene list: O-3M3FBS
Species: Homo sapiens
Database: Enrichr library LINCS L1000 Chem Pert Consensus Sigs
Set type: genes differentially expressed after treatment with a drug or compound
Resource: https://maayanlab.cloud/sigcom-lincs/#/Download

Up-regulated or higher (248):
ADAMDEC1, AGRN, AKR1B10, ALDH1A1, ALOX5AP, AMIGO2, ANKRD11, ANP32A, ANXA10, APOC2, APOD, AQP3, ARHGEF4, ARNT2, ASPH, ATP1B3, AZGP1, BHLHE41, BIK, BIRC3, BLNK, C1R, C1RL, C1S, C3,
CA12, CA9, CACNA1D, CALD1, CALML3, CALML5, CAMK2N1, CAPNS1, CASD1, CCL2, CCN3, CCNA2, CCNB2, CD40, CD58, CDC42, CDC45, CELSR1, CHPT1, CHST2, CLCA2, CLDN8, CLTB, COG2, COL18A1,
COL4A5, COL7A1, COL9A3, COPS7A, CRYBG1, CTSS, CX3CL1, CXCL5, DEGS1, DENND1B, DHRS3, DLD, DNAJC12, DSTN, DUOX2, E2F2, EHF, EIF5A, F3, FCGBP, FGB, FOXF1, FPGS, GABRP, GAL,
GLOD4, GNAS, GOLGA8A, GPM6A, GRIA2, HAMP, HBZ, HLA-DQA1, HMG20B, HMGA1, HNRNPA0, HNRNPL, HOXB2, HOXB6, HOXB7, HOXC6, HSD17B2, IGF2BP3, IGFBP1, IGHMBP2, IKZF1, INAVA, ITGA6, ITIH2, ITPR1,
JCHAIN, JUND, KCNN4, KMO, KRT13, KRT15, KRT5, KRT81, LBP, LCN2, LEF1, LMNB1, LTB, LTF, LY6D, LYZ, MARCKSL1, MDK, MEIS2, MEX3D, MGLL, MIA, MICALL1, MMD, MMP7,
MOCOS, MRGBP, MRPL9, MRPS35, MSL1, MTCL1, MUC13, MXRA5, MYC, MYLK, MYRF, NAA15, NCAM1, NDUFV2, NEK2, NETO2, NLRP2, NMU, NPAS2, NPY1R, NR2F1, NRP1, NT5DC2, NTS, NVL,
OPN3, ORC1, PDGFRA, PDZK1IP1, PEG3, PERP, PIEZO1, PIGB, PIP5K1A, PITX1, PLAAT4, PLAT, PLBD1, PLEKHA5, PLK1, PLPP2, PLPPR1, PLTP, PLXNA1, PMP22, POLE2, POLR2I, POLR3K, PON2, PPFIBP2,
PPP1R3C, PRAME, PRKAR2B, PRKCA, PSCA, PWP1, QSOX1, RARRES1, RBP1, RELN, REPIN1, RFC5, RFX5, RRAS2, RRS1, S100A7, S100A8, SDC3, SERPINA3, SFRP1, SINHCAF, SLC11A2, SLC16A1, SLC3A1, SLC4A4,
SLC6A8, SLCO4A1, SNRNP40, SOSTDC1, SOX11, SOX9, SP3, SPEN, SPIB, SPRED2, SRC, STEAP1B, STK32B, TACSTD2, TAF15, TBC1D9, TBCB, TBL1XR1, TCF4, TCN1, TESC, TGFBR3, TGIF1, TM4SF1, TM4SF4,
TMEM45A, TMPRSS3, TMX4, TNFAIP8, TNFRSF21, TNFSF10, TOR3A, TOX3, TPD52, TRPM4, UBA6, UBE2S, UNG, VNN1, VTCN1, WEE1, WNT5A, WTAP, YBX3, ZFP36L1, ZFP36L2, ZHX2, ZNF586

Down-regulated or lower (243):
AAMDC, ABHD4, ACADL, ACSL1, ACTA2, ADCY9, ADGRF5, ADGRG2, ADGRL4, ADIRF, AGTPBP1, ALDH7A1, ANKRD28, ANKRD46, ANOS1, ANXA6, APOBEC3A, APOLD1, AREG, ARL3, ARMCX1, ARMCX2, ARMCX3, ASCL1, ASPA,
ATP8A1, BASP1, BCAM, BEX1, BIN2, BTG2, CACNA2D2, CALCA, CAP1, CAV1, CAV2, CBX1, CCL4, CD300A, CD302, CD36, CD55, CDH1, CDKN1A, CEACAM6, CES1, CLEC3B, CLIC3, CLIC4, COBL,
COL5A2, COMP, CPE, CPNE1, CRISPLD2, CRK, CSRP1, CTSL, CUEDC2, DACT1, DAPK1, DFFA, DHCR7, DNAJB1, DNAJB2, DNAJB4, DNAJB6, DNAJB9, DPYSL2, DYSF, EMC2, EMX2, ENPP1, ENPP2, EPHX1,
ERG, F8, FADS1, FDFT1, FERMT2, FHL1, FNDC3A, FOLR1, FSTL1, FXR1, FZD4, FZD5, G0S2, GAB2, GALNT6, GAS6, GLUL, GM2A, GPC4, GPX3, HEBP1, HERPUD1, HMGCR, HMGCS1, HMOX1,
HOXD1, HP, HSD11B1, HSD17B4, HSD17B6, HSD17B7, HSPA1A, HSPA5, HSPA6, HSPB8, IDI1, IFIT1, IFITM1, IFITM2, IFRD1, IMPDH2, INHBA, INHBB, INSIG1, ISG15, ITM2A, KCNJ15, KCNJ2, KCNMB4, KCTD12,
KCTD14, KHDRBS3, KLK11, LDB2, LGALS1, LGALS3, LGALS3BP, LIPA, LMO2, LONP2, LPCAT1, LTA4H, LTBP1, MAFB, MCUR1, MFAP2, MNAT1, MPP1, MSMO1, MSRB2, MYL6B, MYLIP, MYO1B, NCF2, NDNF,
NGRN, NKX2-1, NMRK1, NOTCH2NLA, NPC2, NPR3, NR4A1, OSBPL1A, OSER1, PAAF1, PAK1, PAN2, PARM1, PCDH17, PCDH9, PDGFD, PELI1, PGAM1, PLAGL2, POSTN, PPARD, PRKCQ, PTH2R, PTK2, PTTG1IP,
PTX3, PXDN, RAB32, RAB5B, RAPGEF2, RCBTB1, RETREG2, RGS5, RIDA, RPS5, RRAGD, RUFY2, SAR1A, SCD, SELENOP, SERPINA1, SERPINB1, SERPINF1, SERPINH1, SFTPD, SLC15A2, SLC26A2, SLC2A3, SLC2A5, SLC46A3,
SMC1A, SORL1, SPARC, SPATA2, SPINK2, STK10, STK26, STN1, STX3, SULT1A1, SULT1A2, TAF1D, TAGLN, TENT5A, TESK2, TFF3, THBS4, TIMM22, TIMP2, TIMP3, TLR2, TMSB15A, TNNC1, TNNT1, TOX,
TPBG, TPST2, TREM1, TSPAN7, TWIST1, UBFD1, USO1, UTP14A, VCL, WIF1, WIPI1, WWC3, XPO7, ZBED2, ZBTB18, ZFC3H1, ZNF160, ZNF721
